# CRCGN017_MCF10A.WT.HP_24H:G21

Organism: Homo sapiens
Source: Harmonizome dataset Carcinogenome Chemical Perturbation Carcinogenicity Signatures
Set type: small molecule perturbation
Association: gene-small molecule perturbation associations by differential expression of gene following small molecule perturbation
Measurement: gene expression by L1000 assay

methylene chloride 10.98 um perturbation at 24 h in MCF10A.WT.HP (Carcinogenome)

Increased expression (83):
HMOX1, PTGS2, STK10, HBA1, WIF1, IDE, CEBPD, HBB, USP6NL, TBX2, HDAC3, PPP1R13B, LORICRIN, POF1B, FLG, KDM5D, SESN1, CPEB3, USP9Y, FCHO1, KRT2, SLC35A3, LCE2B, DCTPP1, ZFP30,
EIF1AY, NFATC3, PDLIM2, TWSG1, UTY, CADM1, TMSB4Y, MLF1, LIN7B, ANXA9, PXMP2, MCCC2, PPP4R1, CTNNBIP1, ESRP2, SCYL2, BCKDHB, BCS1L, EPHX3, RAB32, EXPH5, SMAD5, ZNF606, GRHL2, IFT52,
DDX3Y, FCN1, DSG1, PPP1R3D, CALML5, RELN, SYBU, PSORS1C2, FBXO3, PTP4A3, SLC27A5, ASL, TBX4, KPLCE, TCTN1, BIN2, TCHH, EMC9, MINDY1, ELF3, MIA, ALDOC, HSPA2, TXNRD3, TCIM,
PLGRKT, TYRP1, SNX16, LDHC, AQP9, IL2RB, SLC25A40, EGLN1

Decreased expression (46):
- NPDC1 (neural proliferation, differentiation and control 1)
- PPP2R5E (protein phosphatase 2 regulatory subunit B'epsilon)
- KIF14 (kinesin family member 14)
- YME1L1 (YME1 like 1 ATPase)
- UFM1 (ubiquitin fold modifier 1)
- OXA1L (OXA1L mitochondrial inner membrane insertase)
- CD58 (CD58 molecule)
- ATP6V1D (ATPase H+ transporting V1 subunit D)
- TKT (transketolase)
- CD81 (CD81 molecule)
- VTI1B (vesicle transport through interaction with t-SNAREs 1B)
- GSDME (gasdermin E)
- RBM34 (RNA binding motif protein 34)
- DNAJA3 (DnaJ heat shock protein family (Hsp40) member A3)
- SLC7A5 (solute carrier family 7 member 5)
- TNPO3 (transportin 3)
- COPS5 (COP9 signalosome subunit 5)
- ATP6V1H (ATPase H+ transporting V1 subunit H)
- GDF15 (growth differentiation factor 15)
- ZRSR2 (zinc finger CCCH-type, RNA binding motif and serine/arginine rich 2)
- SMC1A (structural maintenance of chromosomes 1A)
- HSPA1A (heat shock protein family A (Hsp70) member 1A)
- SYF2 (SYF2 pre-mRNA splicing factor)
- TMEM243 (transmembrane protein 243)
- SHC1 (SHC adaptor protein 1)
- TRMT112 (tRNA methyltransferase activator subunit 11-2)
- WASHC4 (WASH complex subunit 4)
- NGRN (neugrin, neurite outgrowth associated)
- PRRG1 (proline rich and Gla domain 1)
- AHSA1 (activator of HSP90 ATPase activity 1)
- SERINC1 (serine incorporator 1)
- ASPM (assembly factor for spindle microtubules)
- PFN1 (profilin 1)
- SCRIB (scribble planar cell polarity protein)
- SRP14 (signal recognition particle 14)
- ZFYVE26 (zinc finger FYVE-type containing 26)
- KDM5C (lysine demethylase 5C)
- SQSTM1 (sequestosome 1)
- CDK18 (cyclin dependent kinase 18)
- RBM15B (RNA binding motif protein 15B)
- STK25 (serine/threonine kinase 25)
- EIF2S3 (eukaryotic translation initiation factor 2 subunit gamma)
- ARHGAP17 (Rho GTPase activating protein 17)
- SLC4A2 (solute carrier family 4 member 2)
- NME3 (NME/NM23 nucleoside diphosphate kinase 3)
- RBBP5 (RB binding protein 5, histone lysine methyltransferase complex subunit)
